Gene list: BRD-K42436189_AZ20_HA1E_24_h_1.11_um
Species: Homo sapiens
Database: Harmonizome dataset LINCS L1000 CMAP Signatures of Differentially Expressed Genes for Small Molecules
Set type: small molecule perturbation
Association: gene-small molecule associations by differential expression of gene following small molecule perturbation
Measurement: gene expression by L1000 assay

Increased expression (38):
1060P11.3 AGT CDKN1A COL11A1 COMT DHRS2 DICER1 DLC1 DLK1 GAL GDF15 H1-0 H1-2 H2BC12 H3-3B HSD17B2 IFI44L IFI6 NETO2 NMU PAN2 PLAGL1 PROM1 RHOBTB3 RPS11
RPS27L S100A14 SELL SERPINA3 SESN1 SLC30A1 SMAD1 STK10 TNNT1 UBE3A UBR7 VDAC1 WNK1

Decreased expression (39):
RGCC BNIP3 CD24 TNFSF10 NEDD9 GBP2 XIST CDK14 VLDLR CD74 RCBTB2 CHST1 GABBR2 CLU EPHA3 SEMA3C PLAAT4 ADGRG1 CISD1 CAV2 PGM1 WFDC2 DMTF1 IL32 LRP2
HLA-DRA SCD RFX5 PRKACA LTF NUPR1 NVL FGFR2 LTBP2 NEFH NR2F2 HLA-DQA1 MMP12 CAV1
